Set: MCF7 M344 100NM 24H
Species: Homo sapiens
Database: Enrichr library Sciplex Drug Perturbation Signatures 2025
Set type: genes differentially expressed after treatment with a drug or compound
Resource: https://jaspar.elixir.no/

Up-regulated or higher (497):
DOP1B, MAP3K13, MBTPS1, LRSAM1, AGR3, ZNF217, CRIM1, RMND5B, BCAS4, AREG, TMSB10, TFF3, RPL12, PIGB, CDPF1, ACBD3, SLC20A1, TMED10, PCYT1A, FBXL18, CAPRIN1, RPL15, RUNX1, STK40, COBLL1,
THRB, RABAC1, RPL18, LMBR1, LPP, MPP2, LMNA, ZBTB20, NBEAL1, BACE2, LMO7, HOMER1, MYL12A, DNM1, PPHLN1, CCDC170, SERPINA3, NUBPL, ARL6IP5, IQCN, ERCC1, WEE1, ERRFI1, SEZ6L2, MRRF,
SARAF, SEC24A, CDV3, SAMD4A, ATP9A, SEPHS2, SAMD12, H3-3B, KRT8, TMCO1, TMEM40, DFFA, AHNAK, RBPJ, MUC1, BABAM2, BASP1, RBM33, RIMS2, B4GALT5, UBTF, MVP, CCDC186, EIF2AK3, WIPI1,
ARPC2, RPS12, FLNA, BCAS3, SLC7A2, KIAA1217, NRAS, FCHSD2, NUFIP2, PPP1R13L, SHTN1, PAWR, RB1CC1, SLC25A42, MBD5, PHF3, RAB11FIP1, RREB1, IGFBP5, PLEKHB2, EMC4, WIPF1, MAP3K14, CSDE1, PLEKHM3,
CD24, TRERF1, YIF1A, VEZF1, CCDC83, GATA3, CGN, GAN, ABHD2, PIP5K1A, TPM1, PRPF40A, KPNA6, SGCG, GREB1, MUC16, DOCK6, RPLP0, NDC1, IKZF2, RPS11, SEC63, KDM7A, RPL10A, ATOSA,
SLC38A10, ITGA2, ISOC1, KRT80, CCN5, YTHDC1, TBC1D9, POLR3A, BTN3A3, MAP3K7, IMMP2L, KRT86, DBNDD1, ITPRID2, MFSD12, BMERB1, RPL34, ARF4, RPL11, TPR, STC2, KLHL5, RPSA, SLC39A1, CLSTN1,
DIAPH2, TUFT1, ATP6V0A2, RAD23B, ZNF292, DYNC2H1, DLC1, SLC39A6, COX6C, IGSF1, CSRP1, RPL31, NCAM2, AFTPH, PABPC1, SPECC1, MAL2, CPEB4, MCL1, ZFR, IER5L, AFDN, TUBA1A, CYB561, RDX,
SPTSSB, EMP2, FTH1, SPOPL, FOSB, DCDC2, SLC38A6, CD47, ITPRIPL2, PLEKHA6, BRWD3, SH2B1, DDX10, MED23, PHF21A, WWP2, IRS1, RPS17, OSBPL9, ANXA2, PHB2, MTDH, PARD6B, MACC1, DTWD1,
NSMCE2, RHOD, YWHAZ, SSR3, SPTBN2, SKIL, CLU, EIF3H, ERBB4, NEBL, ZBTB35, PRAG1, SHISA9, UBR5, LIMA1, MYO9A, DCAF5, ZFP36L1, PGCKA1, KRT19, CERCAM, NRCAM, LRP1B, DSPP, CD44,
DST, ZKSCAN1, TACSTD2, DHX29, UBL4A, RACK1, ADGRV1, PSKH1, ZC3H4, AHCYL1, H1-0, DSCAM, NDUFS5, SLC20A2, KDELR1, NONO, SLC16A6, VPS51, ANKRD13A, SLC25A25, WWC2, SMIM14, ZNF710, TMBIM4, ATP8A2,
IFT122, SERPINE1, KCNK15, SULT2B1, CTTNBP2NL, ARL15, HM13, IER2, METAP2, PBX1, IMPDH1, EPHA4, RPL29, SNX6, COX6B1, HIF1A, NEDD9, MPV17, SLC39A11, EGR1, AGR2, ARHGAP12, ZNF512B, PLD3, GMPS,
POGZ, VIRMA, TNFRSF11B, MPP7, ELOVL6, ITGAV, TNFRSF10B, FOXP1, GPR137B, GNS, N4BP2L2, YWHAQ, NCKAP5, SENP2, LIPH, LMNB2, N4BP3, RASGRP1, ERC2, PTBP3, MIDEAS, TMBIM6, SLC38A1, FASTKD1, ACYP2,
OGA, RAB29, LOC102724023, VEZT, NBPF19, PTMS, TGFB2, LGALS3, BCL11B, ITGB4, SFTPA2, NAV1, CLDN3, UBE2R2, MDK, XYLT1, KDM5B, MUSK, PPP2R2C, PARK7, EFNA5, FUBP3, RPL8, JPT1, PLEKHF2,
SORT1, RNF19A, KMT2D, SEMA3C, CD55, UBE2H, NR2F2, RSL24D1, PFDN4, ENPEP, MED12, NMD3, TFF1, ANK3, TM7SF2, RPS27, CDH15, MB21D2, APBB2, SLX4IP, S100A11, THBS1, B4GALT1, ZBTB4, MAP4,
RERE, CAPZB, BMP2K, AOPEP, QRSL1, MLXIP, TMSB4X, LAPTM4A, GLRA3, SUMF2, ZMYND8, ZFP36L2, HSPB1, ATP6V0D1, RPS23, FAM174B, STAT3, CAV1, TBL1XR1, CLDN4, GNA14, RPS5, RAB5A, S100A10, AGTPBP1,
ZC3HAV1, NR4A3, PXDN, TPM4, UBL3, ITPKC, SIL1, COG6, POTEF, LAMP1, USP48, PKIB, XIAP, SERINC3, WASHC4, RPS29, PPP1R15B, PROC, VAV3, RPL27A, SLC6A14, TFAP2C, GOLGA4, CAPNS1, LMAN2,
SPINT2, CTSD, VPS45, MYL6, PACS1, HCFC1R1, SLC11A2, MYO1B, SUMF1, SERINC5, ARID5B, DSTN, SERPINB6, MRTFA, FHIT, GNAS, PSMA7, MSX2, ACTG1, PER2, STK4, TPD52, TRIM56, ABCA12, VCL,
RABGAP1, SLC19A2, CCDC125, IRF2BPL, RPS3, RNF213, NAV2, DSG2, TOB1, ARLN, IDH2, WDR59, OPHN1, MEIS1, GPRC5A, VMP1, EEF1A2, FN1, PTPRK, SUPT3H, SERF2, CAMK2D, TNRC6B, MNAT1, RPL27,
H6PD, TXNIP, USP40, TMEM87B, CHTOP, MBOAT2, GNAI2, CLIP1, RPS7, NOTCH2, ATRAID, ATP2B1, HMCN1, FHIP1A, JUN, DAAM1, TINCR, ARMH4, RPS6, RNF149, NR4A1, FOXN3, COL4A5, PRSS8, DNAJC7,
PFKFB3, ABLIM1, RPS20, ITGB1, MECOM, SNX27, TSPAN31, MTHFR, SLC38A9, RPL4, ATP5F1E, MYH9, KLF6, ROBO1, RPS14, SH3GLB2, GRAMD1A, SOX4, VPS41, ADGRG6, ZDHHC24, ACTN1

Down-regulated or lower (500):
ABR, ABTB2, ACACA, ACBD6, ACLY, ACTN4, ACTR2, ADAMTS19, ADAR, ADARB1, ADCY1, ADCY9, ADIPOR2, AGAP1, AGO2, AGO3, AKAP13, ALCAM, ANKLE2, ANKRD11, ANKS1B, APP, APPBP2, APRT, ARHGAP11B,
ARHGAP35, ARHGEF28, ASAP1, ASAP2, ASCC3, ASF1B, ASH1L, ASPM, ATAD2, ATP1A4, ATP8B1, BAZ1B, BCL2, BCLAF1, BCR, BIRC6, BMPR1A, BPTF, BRCA1, BRCA2, BRI3BP, BRIP1, BSG, BTAF1, BTBD7,
CA12, CA8, CADM1, CAMKMT, CARMIL1, CASK, CBX5, CCND1, CCNI, CCSER2, CD151, CD81, CDC27, CDT1, CELSR1, CELSR2, CEMIP2, CENPE, CENPF, CENPP, CHCHD3, CHD1L, CHD7, CHD8, CHLSN,
CKAP5, CLASP1, CLDN7, CLSTN2, CMIP, COG5, COMMD10, CORO1B, COXFA4, CTBP2, CTNND2, CUX1, CYBA, CYRIB, DCAF10, DCAF13, DDX3X, DDX56, DDX6, DENR, DGKE, DGKH, DHCR7, DHDDS, DHTKD1,
DHX15, DIAPH1, DICER1, DIDO1, DIP2A, DIP2C, DLG5, DLGAP3, DNAJA1, DNAJB6, DNAJC1, DNAJC9, DNASE2, DNM2, DOCK1, DTNA, DUT, DYNC1H1, EEF1D, EEF2, EIF2S1, EIF3B, EIF3I, EIF4G1, EIF4G3,
ELF2, ELOVL1, ELP2, ENO1, EPB41L5, EPHA6, ESR1, EVL, EVPL, EXT1, FAF1, FANCA, FANCC, FASN, FAU, FBP1, FBXL17, FBXO11, FBXO42, FBXW7, FGF12, FKBP4, FLNB, FNBP1, FOXK2,
FREM2, FRMD5, FRYL, FZR1, G2E3, GAPDH, GATAD2A, GCN1, GFRA1, GLG1, GLYR1, GMDS, GNA12, GNAQ, GNB2, GPATCH2, GPC6, GPD2, GPHN, GPR137, GPR137C, GRB2, GTF2I, HDGF, HEATR6,
HECTD1, HELZ2, HERC4, HIP1, HMGB1, HNRNPA2B1, HNRNPC, HNRNPUL1, HS6ST1, HS6ST3, HSP90AA1, HSPD1, HSPH1, IFI6, IGF1R, INF2, INPP4B, INTS2, IQGAP1, ITGB5, ITPR2, JMJD1C, KANSL1, KAT6B, KIAA1671,
KIF18B, KIF20B, KIF4A, KMT2A, KPNA2, KPNB1, KRT18, KSR2, LARGE1, LARP1, LARP1B, LATS1, LCORL, LDLRAD4, LGALS12, LIN52, LLGL2, LMF1, LNPEP, LRBA, LRIF1, LRIG1, LRPPRC, LRRFIP1, LYPLA1,
MACF1, MACROD1, MACROD2, MAD1L1, MALRD1, MAN1A2, MAP3K3, MAP4K3, MARK2, MARK3, MAST2, MASTL, MCM3AP, MCM4, MCM7, MCU, MDGA2, MECP2, MED13, MED14, MED27, MGAT5, MKI67, MLPH, MMS22L,
MPHOSPH9, MROH1, MTCL2, MTHFD1L, MYO1D, MYO1E, MYO5C, NAP1L4, NCAPD2, NCKAP1, NCOA1, NCOA2, NCOR2, NDUFAF6, NECTIN2, NEO1, NF2, NFATC3, NHSL1, NOP58, NOTCH3, NPAS3, NPEPPS, NRBP1, NRG3,
NRIP1, NSD1, NSD2, NT5C2, NUCKS1, NUMB, NUP160, NUP188, NUP205, NUP210, NUP58, NXNL2, OPA3, P4HB, PA2G4, PAN3, PARD3, PBX3, PCBP3, PDS5A, PFKL, PHC3, PIP4K2A, PITPNC1, PKM,
PKP4, PLCB1, PLEC, PLEKHA7, PLK2, PLXDC2, PMEPA1, POLA1, POLK, POLR1A, PPDPF, PPM1D, PPM1G, PPP1CA, PPP1R13B, PPP2R5E, PPP3CA, PPP4R3A, PPP6R2, PPP6R3, PREX1, PRKAR1B, PRKCA, PRKCE, PRKD2,
PRKDC, PRPF3, PRPSAP1, PRRC2B, PTK2, PTPRA, PTPRG, PTPRS, PTRH2, R3HDM2, RAB11FIP3, RAB6A, RABEP1, RABL6, RAD21, RAD51B, RAD9A, RALGAPA1, RALGAPA2, RANBP17, RANBP9, RASA2, RASSF8, RBFOX2, RBM14-RBM4,
RBM4, REV3L, RFWD3, RFX7, RGS6, RHOBTB3, RMND1, RNASE1, RNASE12, RNF130, RPL37, RPLP1, RPRD2, RPS6KB1, RSBN1, RSBN1L, RSRC1, RTN4RL1, RXRA, RYBP, SAPCD2, SCAMP2, SCAMP3, SCAPER, SCLT1,
SCUBE2, SDK1, SEC11A, SEC16A, SEC61A1, SENP6, SEPTIN7, SEPTIN9, SET, SETD2, SETD5, SFPQ, SGMS1, SHANK2, SIDT1, SIN3A, SIPA1L1, SIPA1L3, SKA2, SLC12A2, SLC1A5, SLC25A1, SLC52A2, SMC1A, SMC4,
SMG1, SMURF1, SMYD3, SND1, SPAG9, SPATS2, SPIRE1, SPNS1, SPRED2, SRBD1, SRGAP2, SRPK2, SSBP2, STK39, STRBP, STXBP5, SUGP2, SULF2, SYNE2, SYTL2, TAF15, TAF3, TAOK1, TAPBP, TASOR2,
TBK1, TBL1X, TBX2, TCF25, TENM3, TET2, TET3, THSD4, TIAM1, TIAM2, TLK2, TMCC1, TMED8, TMEM178B, TMEM245, TMPO, TMPRSS4, TMTC2, TNPO3, TNRC18, TOGARAM1, TOM1L1, TOP1, TOP2A, TP53,
TPI1, TPX2, TRAPPC9, TRIM28, TRIM33, TRIO, TRPM7, TRPS1, TTF2, TUBA1B, TUBB, TUBB4B, TXNDC11, UBB, UBE2K, UBE3C, UBE4B, USP32, USP34, USP37, UVRAG, VAV2, VKORC1L1, VPS13B, VPS72,
VTI1A, WASHC5, WDFY3, WDHD1, WDPCP, WWOX, XPO1, XPO5, XRCC2, XXYLT1, YWHAB, ZCCHC7, ZDHHC12, ZDHHC20, ZFHX3, ZHX2, ZNF106, ZNF148, ZNF609, ZNF638, ZNF652, ZNF75D, ZNFX1, ZNRF1, ZRANB3
